# AD-89-LX67_10uM

Organism: Homo sapiens
Source: Harmonizome dataset NIBR DRUG-seq U2OS MoA Box Gene Expression Profiles
Set type: drug perturbation
Association: gene-drug perturbation associations by differential expression of gene following drug perturbation
Measurement: gene expression by RNA-seq

Dose=10uM, (5R,8S)-7-[(2S)-2-[[(2S)-2-cyclohexyl-2-[[(3R)-1-ethylpiperidine-3-carbonyl]amino]acetyl]amino]-3,3-dimethylbutanoyl]-N-[(3S)-1-(cyclopropylamino)-1,2-dioxohexan-3-yl]-10,10-dimethyl-7-azadispiro[3.0.45.14]decane-8-carboxamide (Novartis, 25257124)

Increased expression (53):
GLS2, SCD, FDFT1, PSMB3, BLVRB, DDIT4, PYCR1, RPL37A, CEBPB, VAPA, CCNE1, RPS7, S100A6, RPL18A, RPS15, NDUFA11, RPS5, RPS24, MYL2, FAU, SNRPD2, KISS1, HMGA1, MTHFD1, TRIB3,
RPL28, UPP1, C12orf57, RPLP2, NDUFB10, UBC, JOSD1, COX8A, KRT18, CMTM6, EIF4EBP1, ECI1, COX5B, DAD1, MLF2, IMPDH2, MRPL52, ERGIC1, HBA1, RPL15, FTL, TMEM147, ROMO1, BSG, ATOX1,
GULP1, GSTP1, SCO2

Decreased expression (25):
- DHRS2 (dehydrogenase/reductase 2)
- PGK1 (phosphoglycerate kinase 1)
- HNRNPAB (heterogeneous nuclear ribonucleoprotein A/B)
- ERAL1 (Era like 12S mitochondrial rRNA chaperone 1)
- PIF1 (PIF1 5'-to-3' DNA helicase)
- POTEF (POTE ankyrin domain family member F)
- CDKN2D (cyclin dependent kinase inhibitor 2D)
- HSPA1A (heat shock protein family A (Hsp70) member 1A)
- PKM (pyruvate kinase M1/2)
- EIF3B (eukaryotic translation initiation factor 3 subunit B)
- ADRA2C (adrenoceptor alpha 2C)
- NUDT16L1 (nudix hydrolase 16 like 1)
- STMN1 (stathmin 1)
- LMCD1 (LIM and cysteine rich domains 1)
- PRDM2 (PR/SET domain 2)
- MCM3 (minichromosome maintenance complex component 3)
- S100A10 (S100 calcium binding protein A10)
- NEIL2 (nei like DNA glycosylase 2)
- CRKL (CRK like proto-oncogene, adaptor protein)
- TUBB6 (tubulin beta 6 class V)
- BZW1 (basic leucine zipper and W2 domains 1)
- C1orf122 (chromosome 1 open reading frame 122)
- ACTN1 (actinin alpha 1)
- HNRNPD (heterogeneous nuclear ribonucleoprotein D)
- GTF2H4 (general transcription factor IIH subunit 4)

Link: https://pubchem.ncbi.nlm.nih.gov/compound/25257124
